Blood Mice Influenza Infection GSE124404 1
Mus musculus, Enrichr library RNAseq Automatic GEO Signatures Mouse

Study: GSE124404
Set type: genes differentially expressed between conditions of a GEO RNA-seq study

Up-regulated or higher (250):
Khdc4, Maz, Madd, Cd72, Acap1, Lsm14b, Cbx1, Gimap3, St6gal1, Ebf1, GM10721, Mif4gd, Hvcn1, Rasal3, Blk, Stt3b, Ablim1, Ubtf, Hsph1, Fxr2, Trim7, Bcar3, Slc15a4, Cct3, Cd3d,
Gimap8, Parp1, Clk1, Map4k2, Tec, Ltb, Txndc16, Ets1, Mfng, H2-Eb1, Cd3e, 2410002F23Rik, Fcer2a, Ttc4, Tnfrsf13b, Hsd17b8, Hes6, Erdr1x, Tmem259, Ggta1, AC149090.1, Rubcn, Zbtb18, Ighm, Pgap1,
Hnrnpab, Isg20l2, Bank1, Ddx17, Jakmip1, Hnrnph1, Adamts10, Sap25, Cd8b1, Cd19, Irf4, Acss1, Cdt1, Snrnp70, Dgka, Cd83, Zc3h11a, Noc2l, Clec2i, Smarcd2, Kat2a, Sbk1, Rsrp1, Trib2, Sh3bp5,
Slc2a4rg-ps, Rcc2, Prkd2, Ogt, Carmil2, H2-Ab1, Zfp740, Iglv1, Grap, Cpm, Snx8, Trp53, Polg, Ccr7, Sfn, Sart1, Ubfd1, Ikbkb, Cdk2, Fcmr, Ptges3, Znrf1, Ighd, Csk, Igkc,
Rhoh, H2-Ob, Srpk1, Slc50a1, Exosc6, Cd69, Trmt112, Foxp1, Foxo1, Traf3ip3, Cr2, Nfkbie, Siglecg, Add3, A630001G21Rik, Traf5, Mettl3, Cd79b, Hdac7, Arhgap4, Pabpn1, Tnfrsf13c, Pwwp3a, Ppm1m, Thy1,
Cd22, Hmgn1, Stip1, Dtx1, Niban3, Dhx30, Fcamr, Ccdc117, Hdac10, Gramd1a, Rbm12, Iglc1, Ly6d, Nfkb2, Luc7l, Fcrla, Fcrl1, Chst3, Kansl2, Emg1, Atp13a1, Trbc2, Mat2a, H2-DMa, Cbx7, Irf3,
Mzb1, Dnaja1, Bcl11b, Sash3, Ldb1, H2-Aa, Gga3, Ddx54, Sez6, Bcl11a, mt-Nd6, Pde7a, Tbc1d10c, Armc10, Brwd1, Crlf3, Srsf6, Degs2, Ivns1abp, GM10801, Slc38a1, Dmac2, Syvn1, Satb1, Mrps25,
Tecpr1, Gpr18, Srebf2, Gigyf1, Il27ra, Cd74, Chd3, Bach2, Mllt6, Atg16l2, Dennd1c, Id3, Serpinb1a, Blnk, H2-Oa, Clcf1, Iglc2, Nxf1, Cd37, Hnrnpa2b1, Cd5, Ciita, Celf1, Trim35, Cd79a,
Plcb2, Dnajc7, Ero1b, Smad7, Crip1, Ehmt1, H2-DMb2, Rnf145, Arhgef1, Sipa1, Glcci1, Sh3pxd2a, Kmt2d, Gpr183, Trim28, Mef2d, Fkbp4, Tmem170, Lbh, Avpr2, GM10800, Gm20683, Ubqln1, Eif2ak3, Brf1,
Cd8a, Eif3f, Iglc3, Cd40, Neu1, Spib, Tars2, Swap70, Fgd2, Fam193b, Trp53i11, Cnn3, Gm42715, Srpk3, Yeats4, Mapk11, Gpr132, Gga2, Xkrx, Pex6, Wdfy4, Gtf2i, S1pr4, Mdm4

Down-regulated or lower (250):
9930111J21Rik1, 9930111J21Rik2, Acer2, Afmid, AI607873, Alas2, Aldh1a1, Ankrd28, Anxa1, Anxa2, Arhgap10, AW011738, Bicd2, Bnip3l, Brcc3, Bst1, Bst2, C5ar1, Casp4, Cass4, Ccr1, Cd226, Cd274, Cd300ld, Cd300lf,
Cd33, Cd84, Cela1, Cers6, Cfap68, Clec1b, Clec4d, Clec4e, Clec7a, Cmc4, Cmpk2, Cmtr1, Cript, Cstdc4, Ctla2a, Ctla2b, Ctsd, Cxcr2, Dazap2, Ddx60, Dennd10, Dhx58, Dtx3l, Ehd4, Eif2ak2,
Entpd1, Erlec1, Ermap, Esco2, F2rl2, F5, Fcer1g, Fcgr3, Fcgr4, Fgl2, Fhdc1, Fhl1, Fpr2, Gbp2, Gbp5, Gbp7, Gcnt2, Glipr2, Gm10177, Gm11427, Gm12250, Gm9821, Gm9923, Gnas, Gng11,
Gp1ba, Gp6, Gp9, Gpcpd1, Gpx1, Gvin3, Gvin4, Gzmb, H2-T22, H2-T24, H4c17, H4c18, Hba-a1, Hba-a2, Hbb-bs, Hbb-bt, Hbq1b, Hdc, Herc6, Hipk2, Hp, I830077J02Rik, Ifi204, Ifi206, Ifi213,
Ifi27l2a, Ifi47, Ifih1, Ifit1, Ifit1bl1, Ifit1bl2, Ifit2, Ifit3, Ifit3b, Ifitm1, Ifitm3, Igtp, Il13ra1, Il18rap, Il1b, Il1r2, Irag1, Irf7, Irgm1, Isca1, Isg15, Itga2, Itm2b, Itpr2, Jaml,
Kel, Klhl25, Lamp2, Lgals3bp, Lgals9, Lilrb4a, Lmnb1, Lnpep, Lrg1, Lrrc8d, Ly6a, Ly6c2, Maoa, Mast2, Mcemp1, Mctp1, Med12l, Memo1, Mfap3l, Mmp8, Mmrn1, Mx1, Mxd1, Myct1, Myd88,
Nfe2, Nprl3, Oas1a, Oas2, Oas3, Oasl1, Oasl2, Ogfr, Ogfrl1, P2ry12, Parp12, Parp14, Parp9, Pdzk1ip1, Pfkfb4, Phf11b, Pik3cb, Pla2g7, Plek, Plscr1, Plxna4, Ppp1r15a, Prxl2a, Pygl, Qsox1,
Rab3il1, Rasl10a, Rgs18, Rhag, Rigi, Rnf114, Rnf213, Rplp0, Rsad2, Rtp4, S100a8, S100a9, Samd9l, Cd36, Sdcbp, Serpinb6a, Sh3glb1, Siglece, Slamf1, Slc3a2, Slc40a1, Slc44a1, Slfn1, Slfn14, Slfn4,
Slfn5, Slfn8, Snap23, Snx10, Xdh, Sp100, Srgn, Stat1, Stfa2l1, Rp2, Stom, Sytl4, Tdrd7, Tgtp2, Tlr13, Tmcc2, Tmem140, Tnfaip2, Tpcn1, Tpi1, Tpt1, Tpt1-ps3, Trafd1, Trappc2, Trem1,
Treml2, Trex1, Trim12c, Trim30a, Trim30d, Trim58, Trpc6, Tsc22d1, Tubb1, Tyrobp, Uba52rt, Uba7, Ubap1, Ube2l6, Usp15, Usp18, Vcl, Vmp1, Wfdc17, Wfdc21, Xaf1, Zbp1, Zeb1, Zeb2, Zyx
